# BRD-K37392901_-666_MCF7_6.0_h_10.0_um

Organism: Homo sapiens
Source: Harmonizome dataset LINCS L1000 CMAP Signatures of Differentially Expressed Genes for Small Molecules
Set type: small molecule perturbation
Association: gene-small molecule associations by differential expression of gene following small molecule perturbation
Measurement: gene expression by L1000 assay

Increased expression (141):
NQO2, ASNS, TXNRD1, TRIB3, S100P, 1060P11.3, HTATIP2, HSPD1, CDKN1A, MTF2, INSIG1, ODC1, DDC, SLC1A4, MAP7, RND3, MALL, H2BC8, KDM3A, GDF15, ATF3, PPM1D, LEFTY1, ZNF430, FOXO1,
TUFT1, IER5, POPDC3, CTH, PSAT1, JMJD6, HERPUD1, CLU, SRGN, HRH1, ABHD4, DNAJB4, HSPA6, AHI1, RNASE1, SLC7A11, UPP1, ELL2, MED13, FOSL1, KLF10, EAF2, DDIT4, TXNL4B, JUN,
IFRD1, AKR1B10, LOC100505650, GCLM, DUSP5, GULP1, SOX9, EIF1, DENND1B, ARID4B, NOTCH1, PCK2, AVPI1, DNAJA1, DDX3Y, DNAJB1, MAP1LC3B, CNOT4, NIBAN1, SLC30A1, TNFRSF12A, PPP1R13B, EPAS1, AKR1C2, FNBP1L,
GADD45A, CHAC1, PHLDA1, ME1, OSER1, DUSP1, CCT2, RPS4Y1, TIPARP, KLF6, DHRS2, GABARAPL1, JAG1, RHOB, GARS1, RSRC2, HBEGF, FABP5, PER2, MAFF, DNAJC12, WT1, IFI27, UCHL1, GATA6,
SMOX, TCEAL9, UBE2B, DDIT3, HMOX1, FGF13, GAREM1, KLF4, SLC3A2, SQSTM1, ATF4, H2BC5, FN1, PMAIP1, CGRRF1, TSC22D3, LPIN1, NFIL3, SEL1L3, STAR, ARG2, KDM5D, AKR1C1, EIF1AY, ADM,
PIR, CHORDC1, PPP1R15A, ARHGEF2, CLEC3B, ZFAND5, ME2, ELANE, MCL1, IL1R2, FUT1, SIK1, TES, ZFP36, NR4A3, HMGCS1

Decreased expression (100):
PRR15L, TCFL5, KRT7, F2R, IFITM1, PPP3CA, IRS1, CLIC3, PRORP, TGM2, CD44, ISG15, THY1, WBP1L, MINDY1, VAMP1, GPD1L, CRYBG1, SH3BGRL, GOLGA8A, LRIG1, ATF5, BDH1, HPGD, ERLIN1,
CDC20, C3, LGALS3BP, FARP1, ITGB4, CD24, SORL1, PLAAT4, SNN, ROBO1, MYOF, VCAN, PSRC1, TACSTD2, EVL, MAN1C1, RASSF2, TFRC, CD9, EFHD1, NAV2, CYBA, UGT2B28, PIP, SPINT2,
DCPH1, CDH1, CMTM6, TPBG, TFAP2B, IFIT1, LY6E, DHRS1, HNMT, CA12, MLEC, PIK3R1, SMYD2, SERPINA3, TBC1D9, GPRC5B, CA2, APOD, FBP1, TNFSF10, MCUB, IGFBP5, GNPTAB, MARCKSL1, TMEM164,
UBL3, NREP, GOLGA8B, TSPAN13, KDM4B, SEMA3C, GATA3, PRSS23, TMEM243, EMP2, ERBB2, MYBL1, DAG1, CNPY3, SCGB2A2, MUC1, RFX5, SOX4, ESR1, CD36, B3GNT1, HMGN3, ARL6IP5, GSTM3, GTF3A
